Gene list: CPC001 VCAP 24H-prostaglandin e2-10.0
Species: Homo sapiens
Database: Enrichr library LINCS L1000 Chem Pert
Set type: genes differentially expressed after treatment with a drug or compound
Resource: https://clue.io/

Up-regulated or higher (16):
- ARHGAP19 (Rho GTPase activating protein 19)
- CCDC40 (coiled-coil domain 40 molecular ruler complex subunit)
- CEP72 (centrosomal protein 72)
- GPD2 (glycerol-3-phosphate dehydrogenase 2)
- HDGFL3 (HDGF like 3)
- HMOX1 (heme oxygenase 1)
- HSPG2 (heparan sulfate proteoglycan 2)
- IMPDH1 (inosine monophosphate dehydrogenase 1)
- ITSN1 (intersectin 1)
- KATNA1 (katanin catalytic subunit A1)
- LSM14A (LSM14A mRNA processing body assembly factor)
- PRDX6 (peroxiredoxin 6)
- RELB (RELB proto-oncogene, NF-kB subunit)
- RPA2 (replication protein A2)
- TAX1BP1 (Tax1 binding protein 1)
- TBC1D1 (TBC1 domain family member 1)

Down-regulated or lower (11):
- ATP5PO (ATP synthase peripheral stalk subunit OSCP)
- ZSCAN12 (zinc finger and SCAN domain containing 12)
- KYAT3 (kynurenine aminotransferase 3)
- ACSL5 (acyl-CoA synthetase long chain family member 5)
- SEC22B (SEC22 homolog B, vesicle trafficking protein)
- CD8B (CD8 subunit beta)
- ART3 (ADP-ribosyltransferase 3 (inactive))
- GABRP (gamma-aminobutyric acid type A receptor subunit pi)
- ZZEF1 (zinc finger ZZ-type and EF-hand domain containing 1)
- ZSCAN16 (zinc finger and SCAN domain containing 16)
- APOE (apolipoprotein E)
